Genes Up-Regulated In NPCs After HTT Knock Down GSE118088
Homo sapiens, Enrichr library HDSigDB Human 2021

Study: GSE118088
Set type: gene signatures collected for Huntington's disease research
Resource: https://www.hdinhd.org/

Genes (146):
COL13A1, MIR4435-2HG, SERTAD4, PMEL, SHFL, HSPA1A, CEMIP, MYLK, LRTM2, EFEMP1, FBN2, ANXA1, FMN1, CHI3L1, SLITRK6, GBP2, DDR2, EMILIN3, GFRA2, PAX5, SPTBN5, CDCA7, DTL, MYBPC2, ITGA4,
AMIGO2, RGS20, TNFRSF9, MTMR11, SOCS2, COL12A1, GRPR, ACTA2, NID1, TGM2, CFAP91, SLC7A7, CNN1, MLPH, DISP1, IQCN, PSMB8, CCN1, C1QTNF7, RLBP1, B3GALT5, GALNT6, F2RL2, ACOT1, PRKCH,
ANGPTL7, PCDHA8, GPR19, PRIM1, IFIT3, GBP1, WNK4, ORC1, HSD17B2, KLHL14, S100A11, IRF4, HECW1, FAM20A, F13A1, ARHGDIB, CA12, IL7R, RARRES2, CDCP1, ANTXR1, SPECC1, TP53, MCHR1, B4GALNT1,
LUM, MCM10, PIPOX, MT1X, BST2, GPR18, PTPRB, SHMT1, CPT1B, LRRTM4, ROR2, ANKRD1, RMI2, NDST3, ACOT2, FREM2, TMEM150C, RCSD1, SLC4A8, MAB21L1, OSMR, LEF1, SLFN13, PCDHA10, RYR3,
MT2A, IFITM3, DNAJA4, CRYBG1, ANGPTL1, OAF, L1CAM, PLXNA4, MOXD1, ERP27, DAPL1, PRSS33, ST3GAL1, LPL, PTPRJ, TMEM178A, NUAK1, CCDC85A, TBX3, GSG1L, RASSF2, TMEM163, PCDHA6, CCNE1, SLFN11,
RELN, SYNE2, NIBAN1, CACNA2D4, IFITM1, CDH3, PIGBOS1, TNC, INAVA, CCL2, GBP3, TNFRSF11B, PCDHB16, SLC5A12, KCNH1, SHISA9, NXPH2, BACE2, PTN, BIRC7, TAGLN
